# ZNF860

Organism: Homo sapiens
Source: CM4AI KOLF21J CRISPRi Gene Perturbation Atlas, Harmonizome

Up-regulated genes (240):
HGS, NKAPL, PCSK9, GNRHR, CD19, BTC, HLX, HAVCR1, CLDN16, PATE1, SLC10A5, C6, SCML4, IFIT2, ANGPTL6, TTF1, SPMAP2L, PCDHGB3, SYCP1, ACSM4, ATF6B, ADGB, AMIGO3, CLRN2, TNFSF13,
ANKRD20A1, SLK, IL27, CLEC4D, TPRX1, CERKL, TMPRSS11F, SAMD11, SMARCD2, KLHL30, SIGLEC15, USP44, HIGD2B, DHH, LITAFD, SLC22A4, ATP6V1C1, UQCRFS1, DSG1, IGFL2, WDR87, CALML6, PMP2, GDF6, CIMIP2B,
OLA1, RUMY2, TCF25, GPR83, RPL23A, MPP4, SAAL1, MS4A5, TAS2R30, TPT1, SLX1B, TBC1D10C, GFI1, ITGB3, LVRN, ICMT, CHRNG, PJA2, STEAP4, UBE2NL, SIX2, C1QTNF9B, C2orf78, ISLR, TPSB2,
COL6A5, HPGDS, SLC38A11, NID1, MAGED4, IRX5, C10orf53, STAC, ZG16, EOLA2, CROCC2, FXYD6, UGT2A1, GFI1B, RTL4, TMPPE, ATPAF1, PSIP1, MROH2A, GJB6, GOLGA8K, CDHR5, NRGN, CD8A, PTP4A1,
GID4, NOC4L, LRRC37A2, TRPV5, LENEP, SBSN, SPMIP9, TRIM63, RAB37, CETP, SQOR, MYH8, FMR1NB, YPEL3, CATSPER3, GPR35, SLC17A1, EAPP, CNBP, NOX1, CDKN2C, F2, INHBB, SMG7, GTSE1,
MYH4, SLFN12L, CLEC12A, OR8A1, SLC22A10, PPP1R2B, NADSYN1, CRYBB1, CASTOR2, PKD2L1, BRDT, SNTG2, MEIKIN, FAM161B, MYH6, ANKRD66, WDR97, KIF4B, OSGEP, ELOA2, TRPC4, TUBB8B, H2BC1, EPB41L5, LPL,
KCNN4, AIPL1, SLC25A4, CLEC18C, MNX1, CLCA1, OR2A25, CIMIP2C, FNDC9, CDH19, MUC13, DCHS2, CCR7, LIPH, CATSPERT, TRPV6, ZNF648, SLC39A9, PEAK3, STING1, SAXO5, UBE2S, CAVIN2, IL17REL, TBPL2,
ANKRD30B, IL10RA, IL33, SLC35F6, HHIPL2, DDX31, FADD, SPINK9, TNFRSF17, PLA2G12B, TLR10, PAICS, FGF6, KLK6, RRAGC, STAT3, HRH4, EXD3, CSAD, TDRD9, CYP3A43, GRK1, PPY, GNAT3, RNF183,
C1orf105, USP17L2, BTG2, LRRN4, C13orf46, PDK1, PNMA6F, SH2D1B, KCNK9, TMEM217, SLC35G5, IL40, NRN1, SPACA5, CRYGA, GGT6, PRPF31, TBC1D10B, GRIN2C, CCDC158, TBX5, CMTM2, BMP5, TUBB, KLHL10,
JAKMIP1, TGM1, CCDC38, PADI1, IL23R, TM4SF20, LCN1, CHRM1, GALNS, MYOZ2, DOP1A, SERPINB7, DLL4, TAFAZZIN, YY2
